Organism: Mus musculus
Source: Enrichr library RNAseq Automatic GEO Signatures Mouse
Set type: genes differentially expressed between conditions of a GEO RNA-seq study

Up-regulated or higher (250):
Etv4 Glis2 Nacc1 Rimklb Sec13 Ppp4r2 Prlr Ccdc174 Cmtm4 Rab8a Sptan1 Arhgap45 Erc1 Gfpt1 Usp39 Cul1 Frmd4b Nav1 Urb2 Setd5 Gpx2 Calu Cbx3 Lamc2 M6pr
Adgrl1 Nod1 Ddx19b Uba3 Cdh1 Slc39a14 C2cd5 Tulp3 Akr1b1 Alms1 Tatdn2 Fat1 Rbsn Nfu1 Sdc4 Lin28a Pdpn Smarcad1 Pdia4 Fblim1 Plce1 Skap2 Ap1m2 Mvb12a Serbp1
Plxna1 Pcbp1 Trh Cyp1a1 Aldh1l1 Ggta1 Sipa1l2 Ruvbl1 Utf1 Trnt1 B4galnt3 Ints13 Cntnap2 Tada3 Mitf Immt Lrp1 Adam23 Magi1 Eefsec Kank1 Bhlhe40 Rab11fip1 Tmem43 Nes
Mad2l1 Nup205 St8sia1 Gdf3 Cltb Pmel Wwc1 Ahnak Tubgcp3 Tead4 Tia1 Itpr3 Tgm1 Luc7l2 Pramel13 Kcnn1 Etnk1 Usp10 Hk2 Plekha2 Lamb2 Cdh3 Map2k7 H4c9 Arvcf
Plec Scube3 Mcm2 Emg1 Trim2 Brk1 Slc7a5 Rab27a Tgoln1 Il17rd Bnip2 Usp5 Bms1 Bin2 Map1lc3b Zfp384 Slc3a2 Itfg2 Has3 Erbb3 Amn1 Gpnmb Adgrg1 Eps8l2 Adprh
Sumo3 Abca7 Epha4 Foxh1 Cpe Amotl2 Raf1 Tnpo3 Sparc Epcam Grtp1 Tcf25 Exoc6b Mdn1 Dusp11 Rhou Zc3hav1 Brca2 Mdk GM21962 Mthfd2 Syne2 Mcam Eps8 Ddhd2
Tspan15 Rab4a Dync1h1 Mob1a Golt1b Tes Rbm28 Hspg2 Niban2 Smyd5 Arpc4 Haus8 Palm3 Copg1 Resf1 Bid Spry4 Tns1 Mcf2l Tcl1 Pdzd4 Socs2 Lsm3 Jade2 Rfwd3
Tmsb10 Ubr4 mt-Nd4 Ddx47 Rab11fip5 Inf2 Ildr1 Lama1 Wbp11 Tubb2b Mideas Kdm5a Epha1 Itpkb Ipo8 Dtx1 Colgalt1 Kifc3 Hook2 Trim27 Glipr2 Emc3 Isy1 Foxm1 Dusp6
Dnmt3l Nop2 Sec61a1 Klhdc4 Gprc5a Mtus1 Myo9b Sh3tc1 Map2k6 Esrp1 Wfdc2 Slc25a13 Def8 Nup210 Gm42669 Slc11a1 Upf1 Sugp2 Abca1 Gm10053 Cmas Khdc3 Fkbp8 Cnot1 Cct7
Bst2 Phb2 Pik3cd Gatad2a Nod2 Fgf10 Kndc1 Wnk1 Vdac3 Krabd3 Sf3b3 Ezh2 Irak2 Strap E2f4 Polr1a Unc5b Ptms Cherp Rnf213 Grin1 Cldn6 Pdk1 Inpp5d Eogt

Down-regulated or lower (250):
Ccnd1, Pgrmc1, Lypla1, Ugdh, Slc24a5, Hikeshi, Ptgfrn, Nkx6-3, Ifitm1, Ak4, Spats2l, Sod2, Mthfd2l, Cdh2, Abracl, Dnttip1, Gpc1, Prps1, Mcl1, Bcas3, Ooep, Pdgfc, Stt3b, Stc2, Pls3,
Enah, Rnf17, H2bc27, Hnrnph1, Zfp57, Kdm5b, Ccdc85a, Pdzrn3, Impa1, Sorl1, Igfbp2, Pgam1, H2-T7, Gm11427, Dcbld2, Reep1, Cfp, Fermt1, Tet2, Igf2r, Map2, Dcaf12l1, Jmjd1c, Smoc1, Nlrp4f,
Heph, Acox3, Meioc, Abtb3, Tex19.1, Tiam2, Nkx1-2, Zfp141, Gstp1, Rcbtb2, Ptgs2, Bpnt2, Sfmbt2, Gm9732, Trpc6, Loxl4, Trpm1, Hhip, Mok, Xlr4a, Pla2g4a, Ankrd35, Ldha, Gdpd3, Ntn1,
Abcb7, Bag3, Scpep1, Ctbp2, Twf1, Klhl13, Selenoi, Socs3, Fkbp6, Rps6ka2, Myo6, Rpe, Armh4, Pdcd4, Fabp5, Fancm, Uhrf2, Coil, Prrc1, Pter, Dner, Crispld1, Btg3, Spp1, Rab3gap1,
Atp6-ps, Rprd1a, Slc30a1, Pnpt1, Adam19, Saa3, Dglucy, Rrm2b, Krtdap, Gsto1, Ncam1, H2-T5, 2210409E12Rik, Atp2b4, Nefl, Ptbp2, Accsl, Peg10, Ccdc136, Cisd3, S1pr1, Noct, Mfsd1, H1f6, Schip1,
A2m, Gja1, Pcsk6, Myef2, Septin2, Laptm4b, Dpp6, Nxf3, Slc38a6, Slc49a4, Pdzrn4, Scd1, Rbmxl2, Pnma5, H3f4, Atp6v1a, Terf1, Ly75, Sohlh2, Trpa1, Cyp7b1, Bche, Slc38a4, Ephx2, H1f0,
D16Ertd472e, Wls, Alcam, Prxl2a, Sgip1, Ubd, Tex13b, Tek, Akt3, Otx2, Gstm1, F2r, Msc, Sox21, Ptprg, Cdyl2, Lrig3, Cds2, Lipa, Fam53b, Ccdc93, Atp8b2, D630039A03Rik, Bcat1, Fst,
N4bp2, Zfp985, Gng2, BC064078, P4ha1, Fstl1, Ets2, Chka, Rhox5, Unc13b, Gli2, Itgb5, Pde3b, Pcsk1, Ptgr1, Colec12, Notum, Oat, 1700024B05Rik, H2bc26, Tnfrsf19, Ddx3y, Xlr3a, Jam2, Cxadr,
Psme4, Zfp521, Nup62cl, Dnah8, GM9864, Serinc3, Grb10, Frmd6, Tcaf1, Pcyt1b, Msi2, Sccpdh, Septin1, Fez1, H2-M5, Acacb, Itpka, Glrx, Samd9l, Pros1, Skp1, Gldc, Pclaf, Fat2, Rbpms2,
Xlr3b, Wdr26, Slc12a8, Adgra3, Zbtb44, Tdrp, Ano3, Nrp2, Mid1ip1, Nid1, Hsp90aa1, Gprc5b, Col11a1, Fetub, Ugt8a, Btg1, Dkk3, Mmp16, Lrrc15, Slc25a12, Sec14l1, Rims1, Tmem47, Hes1, Skil

Set: Midac Neurodevelopmental Neurite Outgrowth GSE131060 2
Study: GSE131060
